amylocaine-1991
Homo sapiens, Harmonizome dataset CMAP Signatures of Differentially Expressed Genes for Small Molecules

Set type: small molecule perturbation
Association: gene-small molecule associations by differential expression of gene following small molecule perturbation
Measurement: gene expression by microarray

Increased expression (100):
- TOM1 (target of myb1 membrane trafficking protein)
- RBM5 (RNA binding motif protein 5)
- FRMD8 (FERM domain containing 8)
- APOC4 (apolipoprotein C4)
- RPAP2 (RNA polymerase II associated protein 2)
- MRNIP (MRN complex interacting protein)
- TINF2 (TERF1 interacting nuclear factor 2)
- GCNT1 (glucosaminyl (N-acetyl) transferase 1)
- HLA-DMB (major histocompatibility complex, class II, DM beta)
- RAB8B (RAB8B, member RAS oncogene family)
- PLA2G6 (phospholipase A2 group VI)
- ITPR1 (inositol 1,4,5-trisphosphate receptor type 1)
- ARFIP1 (ARF interacting protein 1)
- WWC3 (WWC family member 3)
- DIO2 (iodothyronine deiodinase 2)
- CD2BP2 (CD2 cytoplasmic tail binding protein 2)
- SNX13 (sorting nexin 13)
- MAP3K9 (mitogen-activated protein kinase kinase kinase 9)
- POTEKP (POTE ankyrin domain family member K, pseudogene)
- APAF1 (apoptotic peptidase activating factor 1)
- GABPB1-IT1 (GABPB1 intronic transcript)
- DOK2 (docking protein 2)
- USP2 (ubiquitin specific peptidase 2)
- ALDOB (aldolase, fructose-bisphosphate B)
- HOXD1 (homeobox D1)
- BCL7A (BAF chromatin remodeling complex subunit BCL7A)
- NLE1 (notchless homolog 1)
- ELOVL6 (ELOVL fatty acid elongase 6)
- HTR3A (5-hydroxytryptamine receptor 3A)
- POLD4 (DNA polymerase delta 4, accessory subunit)
- PADI4 (peptidyl arginine deiminase 4)
- ADAM8 (ADAM metallopeptidase domain 8)
- CA12 (carbonic anhydrase 12)
- TOLLIP (toll interacting protein)
- ZC3H3 (zinc finger CCCH-type containing 3)
- TRIP10 (thyroid hormone receptor interactor 10)
- DUSP2 (dual specificity phosphatase 2)
- STN1 (STN1 subunit of CST complex)
- TVP23B (trans-golgi network vesicle protein 23 homolog B)
- PNPLA4 (patatin like domain 4, phospholipase and triacylglycerol lipase)
- TCAF1 (TRPM8 channel associated factor 1)
- UBE2NL (ubiquitin conjugating enzyme E2 N like (gene/pseudogene))
- ZNF219 (zinc finger protein 219)
- CIB2 (calcium and integrin binding family member 2)
- NTAN1 (N-terminal asparagine amidase)
- TRAF6 (TNF receptor associated factor 6)
- FURIN (furin, paired basic amino acid cleaving enzyme)
- PDLIM2 (PDZ and LIM domain 2)
- SMARCA5 (SNF2 related chromatin remodeling ATPase 5)
- PIP4K2C (phosphatidylinositol-5-phosphate 4-kinase type 2 gamma)
- NOS1 (nitric oxide synthase 1)
- KIFC1 (kinesin family member C1)
- ETV5 (ETS variant transcription factor 5)
- DDX54 (DEAD-box helicase 54)
- ABCC1 (ATP binding cassette subfamily C member 1 (ABCC1 blood group))
- PCDHGB5 (protocadherin gamma subfamily B, 5)
- TYMP (thymidine phosphorylase)
- AHCYL2 (adenosylhomocysteinase like 2)
- HEMK1 (HemK methyltransferase 1, mitochondrial release factors N(5)-glutamine)
- KLK5 (kallikrein related peptidase 5)
- FBXO3 (F-box protein 3)
- SLC10A2 (solute carrier family 10 member 2)
- GLI3 (GLI family zinc finger 3)
- ZMYM2 (zinc finger MYM-type containing 2)
- ATG4B (autophagy related 4B cysteine peptidase)
- LINC00339 (long independently transcribed non-coding RNA 339)
- RAP1GAP (RAP1 GTPase activating protein)
- YKT6 (YKT6 vesicular SNARE protein)
- PSG4 (pregnancy specific beta-1-glycoprotein 4)
- ADAMTS2 (ADAM metallopeptidase with thrombospondin type 1 motif 2)
- PALM (paralemmin)
- MAGED2 (MAGE family member D2)
- SBNO1 (strawberry notch homolog 1)
- NRP2 (neuropilin 2)
- AKAP13 (A-kinase anchoring protein 13)
- CLSPN (claspin)
- GH1 (growth hormone 1)
- TRD (T cell receptor delta locus)
- LPP (LIM domain containing preferred translocation partner in lipoma)
- ATP2C1 (ATPase secretory pathway Ca2+ transporting 1)
- SOX4 (SRY-box transcription factor 4)
- OSGEPL1 (O-sialoglycoprotein endopeptidase like 1)
- NPRL3 (NPR3 like, GATOR1 complex subunit)
- TCP11L1 (t-complex 11 like 1)
- GNG3 (G protein subunit gamma 3)
- ADGRL1 (adhesion G protein-coupled receptor L1)
- PIDD1 (p53-induced death domain protein 1)
- ATP6V0A2 (ATPase H+ transporting V0 subunit a2)
- DYNC2I1 (dynein 2 intermediate chain 1)
- NADK (NAD kinase)
- UNC45A (unc-45 myosin chaperone A)
- SH2B1 (SH2B adaptor protein 1)
- FHL1 (four and a half LIM domains 1)
- GRPR (gastrin releasing peptide receptor)
- TRIM3 (tripartite motif containing 3)
- ORAI2 (ORAI calcium release-activated calcium modulator 2)
- ETS2 (ETS proto-oncogene 2, transcription factor)
- PDE1C (phosphodiesterase 1C)
- ASAP1 (ArfGAP with SH3 domain, ankyrin repeat and PH domain 1)
- ACAA2 (acetyl-CoA acyltransferase 2)

Decreased expression (100):
CHST10, CBS, PAFAH1B3, BCL7C, HRAS, ARL4A, PHKG2, CHST5, RALA, MXRA8, DDB2, ATP5IF1, GMCL1, USB1, CEP55, NOC2L, IFNA17, CEP85, URM1, BTNL3, OCEL1, PDSS2, TRAC, SRBD1, CD48,
ACYP1, ZW10, DCLRE1B, SLC25A40, SLC25A22, PEX12, GCHFR, STAC, ITGA10, ALDOC, IFITM3, TIPIN, MGA, RECQL4, APIP, FASTKD5, TTC17, TSLIG2, DCTN4, ATXN2, MID1IP1, KIAA0753, PEX26, SNX6, ADCY7,
CRY1, FYCO1, MXRA7, DHRS7B, C6orf47, ABHD3, CDCA8, STXBP2, MAPK12, MAP7D1, TRIM66, PIK3C2B, MIS12, SIRT6, TAC3, KCNN4, IFITM2, THG1L, LOC642236, DNAJB14, APH1B, RNF144A, SP3, FCHSD2, PIGK,
VPS8, FHIP2B, SMU1, CHRNB2, UTP11, ANXA6, H1-4, CAMTA2, PNRC1, SETD1B, XPA, LRRC8D, PEPD, ADI1, PMM2, PLXNA1, JMJD1C, KPTN, GBE1, TRAM2, ILKAP, SGTA, SKI, P2RX4, ALG6
